Gene set: BRD-K91297952
Species: Homo sapiens
Database: Harmonizome dataset LINCS L1000 CMAP Chemical Perturbation Consensus Signatures
Set type: small molecule perturbation
Association: gene-small molecule associations by differential expression of gene following small molecule perturbation
Measurement: gene expression by L1000 assay

Increased expression (205):
DLGAP5, TCEAL4, FOSB, C1GALT1, BCL7B, AREG, ZPR1, PCMT1, CD38, APPBP2, DCN, SGK1, MIS18BP1, MAN1A1, SLC25A4, BMI1, FKBP1B, LIFR, OXCT1, ACVR1, FAM3C, ACOX1, GRK3, TRAK2, SELL,
S100A13, MMP1, RBM15, TMEM183A, YPEL5, HSF2, PTGER4, FBXO42, CRISPLD2, PLA2G15, RACGAP1, FTH1, ENPP4, DDHD2, IL21, KIF3C, VPS26A, NINJ2, HDAC6, LRRC40, NSD3, HERC3, TRIB1, WASF1, PPP3CB,
AOX1, GYG1, BNIP3, GPD1L, TMOD1, CPSF4, KLHL24, NCOA3, RND3, STOM, NFAT5, CBLB, SMG1, TRIM13, PLA1A, UFSP2, NFIL3, USP46, GAPVD1, DNAJC3, LEPR, TTK, ZNF124, NNMT, CDC40,
DCUN1D1, ZMYM6, DCUN1D2, FRG1, SYNJ1, FPR1, ERLIN2, TFPT, FBXL4, NABP1, E2F6, WDR47, CDR1, MAPK9, SGCD, TMEM9B, C1orf50, DPF2, MAN2B2, UBE2W, CCDC186, FBXO34, EFHD1, OTUD3, PDGFRA,
HAS1, PLAAT1, TEAD1, DCX, TIMP1, DACT1, SYNDIG1, GMPR, RHOQ, PDP1, PHLDA2, GSK3B, ANKRD27, ADRB2, PAQR3, FCHSD2, UFL1, CASP3, SUCO, ACSL4, PHACTR1, CSNK2A2, RRP8, S100PBP, MAP1A,
APPL1, NBAS, SRP54, BAMBI, LHFPL6, CRP, ADAMTS1, TMED5, PHTF1, MMP13, ANO3, MAP3K5, MYNN, TNFAIP6, GAS1, AAMDC, BTBD7, IL1RAP, TMCO1, PRRC1, MYCBP2, CELSR2, TOPBP1, TBPL1, AGTPBP1,
TCEA2, OBI1, CNKSR1, PITRM1, BPGM, AGFG1, MRAP, HMGCL, LRRC15, GNL2, NUCB2, RECK, PLEKHB2, KLHL2, PSMG2, MYOM1, MMP3, ENPP1, GTF2B, COMP, LAMP2, MYL12A, ECM2, CXCL13, TSG101,
HMGN3, MEGF9, TNP1, POLB, DNAJB14, MYO5A, TMEM41B, ZNF329, CCL21, CXCL6, UBE2D1, NUP133, CD19, OLFML1, PRKCI, BAG4, ZBTB11, ITGBL1, MKRN2, NUP88, GSTM3, ABCB6, ENOX2, WDR41, IGLL1,
CXCL2, WIPI1, RCAN2, DNASE1L1, PTGDS

Decreased expression (326):
BRME1, HOOK2, ARVCF, SMO, ALOX12B, CRHR2, SSTR1, HHLA1, UNC5B, ITGA7, YIF1B, RHOT2, WNT10B, SLC22A13, MST1, FOXN1, ADCY6, CHRNA6, BRD7P3, SH2B1, GPLD1, INTS3, ADPRH, FAM153A, KDM4B,
SLC29A1, EVL, ADM2, TUBBP5, APBB3, HSF4, CGB3, GJC2, NAGPA, CABP5, RXFP3, IPO8, DTX3, NUBP2, ACACB, CASZ1, PCDHGB5, TLE5, TELO2, MC5R, AMHR2, GALR3, CDC42EP1, KAT2A, MCPH1,
COQ8B, SMG9, IGFALS, ZNF219, ANKFY1, AVP, VIL1, FNTB, MPDZ, NPAP1, LINC01260, RTL8C, LAD1, P2RY4, KRTAP5-8, OGFR, LOXL3, B3GALT5, CDKL5, DNAJC7, GPR162, C3orf36, TAS2R7, PCDHA5, GNB3,
MYO1E, SPTBN5, CACNG2, HYDIN, HMX1, SHMT1, PPP5C, HTR1D, GAL3ST1, THRB, HNF1A, VAV2, CRYBA4, RNH1, KIR3DL1, APOL5, PLEKHG6, CACTIN, GLI1, ATP13A1, INHA, MLN, CORO7, KCNAB3, REM1,
LCT, LIPF, CTDSPL, CLUHP3, GPD1, TRMT2A, FOXL1, DGKQ, XYLB, PDC, CLCN7, SULT1E1, PCDHA9, CD5, ACBD4, TRAF2, BMP1, AGPAT3, ZC3H7B, CACNA1E, SHC1, CRHR1, SLC19A3, DRD3, RAB11FIP3,
MUTYH, ARSF, ATP4B, SLC7A4, SCAMP4, KRT76, INVS, SIX6, TAGLN2, NPHP1, PRDM11, HDAC9, CBLIF, LTB4R, TNFRSF1A, RORC, TEX10, ABHD4, GLYR1, SORCS3, DRG2, DGAT1, GPRIN2, ARSA, PIK3R2,
DENND2A, ZNF500, TRPM6, PIK3C2B, TMEM161A, FZD2, FRAS1, FLNB, UPF1, MINDY1, KRT33A, HNRNPA0, EFNB1, ANTKMT, SLC30A3, SLC2A11, OGDH, TESC, C6orf15, BTNL3, KRT32, MCHR1, POLG, BAIAP3, DUSP1,
ZC4H2, FAM110D, WNT1, MLLT11, SGTA, PFKFB4, KSR1, ALKBH4, MYO7A, MTG1, KLHL4, GLRA1, TCF7, UCKL1, ACOT11, ZNF207, FGF22, AGRN, IMPG2, SLC25A42, ACADS, ING4, IPO9, STX2, COL9A3,
APRT, TNPO2, TRAF4, RBM39, AQP7, NOP2, PCDHGC3, BCL2L10, NR3C1, PCDHB3, QTRT1, NRSN2, KIFC3, TXN2, BPY2, TRIM17, SLC4A4, CA9, TRMU, PLEKHA1, FASTK, ATXN7L3B, KIF24, ERF, HOMER3,
B3GALT1, TOMM40, GNB1L, APBA1, PTPRB, ADAMTSL4, FBXL6, PPY2P, MICALL1, A4GNT, MAPK8IP3, FAM222B, RXRG, AASS, OR7A10, TIMM22, TFAP4, NSUN5P1, NR2F2, ZNF343, MYO1C, MOS, CLDN15, C2orf72, NUP62CL,
PGM5, HSD3B1, SDF4, SLC9A2, CRYBB1, FOXD3, NAGLU, HLA-DOA, MUSK, LHX3, FOXD1, CCDC71, KCNK7, MED15, COL4A2, IL17RC, ZNF771, AGBL2, CD1B, KCNJ5, TCOF1, PLXNB3, EIF6, HNF4G, ZNF446,
GPR132, NME4, RPL39, TACR2, MBTPS2, ARHGEF10, MLF2, KRT85, CCL25, LTBR, ARHGEF40, GRID2, NCR3, ERBB2, LIPE, DOT1L, PLEKHH3, MKS1, CLPTM1, FAM215A, MARK2, LMNB2, PCNX2, CALML5, MMP28,
GRB10, CARD10, SGSM3, CD1E, ZBTB7C, SARDH, LHCGR, NPRL3, SRSF1, CDCA3, FOXC2, MTNAP1, TCF15, XCR1, DOC2B, TRIM46, GLIPR1, ADTRP, ZNF221, ARRB2, SLC25A1, ARHGEF11, ESR2, MYH9, RTEL1,
RGS11
